Gene list: Radotinib_NCI-H596
Species: Homo sapiens
Database: Harmonizome dataset Tahoe Therapeutics Tahoe 100M Perturbation Atlas
Description: Radotinib perturbation in NCI-H596 cell line (Tahoe Therapeutics)
Set type: drug perturbation
Association: gene-drug perturbation associations by differential expression of gene following drug perturbation
Measurement: gene expression by RNA-seq

Increased expression (100):
- EGFR (epidermal growth factor receptor)
- EFNA5 (ephrin A5)
- DTNA (dystrobrevin alpha)
- ERO1A (endoplasmic reticulum oxidoreductase 1 alpha)
- PHLDA1 (pleckstrin homology like domain family A member 1)
- GPC6 (glypican 6)
- RUNX1 (RUNX family transcription factor 1)
- PTGS2 (prostaglandin-endoperoxide synthase 2)
- FLNB (filamin B)
- IMMP2L (inner mitochondrial membrane peptidase subunit 2)
- IGFBP3 (insulin like growth factor binding protein 3)
- GBE1 (1,4-alpha-glucan branching enzyme 1)
- USP9X (ubiquitin specific peptidase 9 X-linked)
- TMTC2 (transmembrane O-mannosyltransferase targeting cadherins 2)
- NAMPT (nicotinamide phosphoribosyltransferase)
- ROBO2 (roundabout guidance receptor 2)
- PKM (pyruvate kinase M1/2)
- CD109 (CD109 molecule)
- RBM39 (RNA binding motif protein 39)
- DYNC1H1 (dynein cytoplasmic 1 heavy chain 1)
- GAPDH (glyceraldehyde-3-phosphate dehydrogenase)
- ENO1 (enolase 1)
- FMN1 (formin 1)
- AHNAK (AHNAK nucleoprotein)
- LDHA (lactate dehydrogenase A)
- RPS4X (ribosomal protein S4 X-linked)
- SOD2 (superoxide dismutase 2)
- RPL37 (ribosomal protein L37)
- EIF3A (eukaryotic translation initiation factor 3 subunit A)
- KIAA1217 (KIAA1217)
- FAM13A (family with sequence similarity 13 member A)
- TXNRD1 (thioredoxin reductase 1)
- ANKRD12 (ankyrin repeat domain 12)
- ARHGAP5 (Rho GTPase activating protein 5)
- MCL1 (MCL1 apoptosis regulator, BCL2 family member)
- GPRC5A (G protein-coupled receptor class C group 5 member A)
- SLC38A1 (solute carrier family 38 member 1)
- MED13L (mediator complex subunit 13L)
- LOC112694756 (uncharaterized LOC112694756)
- EIF1 (eukaryotic translation initiation factor 1)
- LPP (LIM domain containing preferred translocation partner in lipoma)
- POTEF (POTE ankyrin domain family member F)
- ANKRD11 (ankyrin repeat domain 11)
- HIVEP2 (HIVEP zinc finger 2)
- SMYD3 (SET and MYND domain containing 3)
- EEF2 (eukaryotic translation elongation factor 2)
- ATRX (ATRX chromatin remodeler)
- TANC2 (tetratricopeptide repeat, ankyrin repeat and coiled-coil containing 2)
- RPL31 (ribosomal protein L31)
- RPS24 (ribosomal protein S24)
- ACTG1 (actin gamma 1)
- ASPH (aspartate beta-hydroxylase)
- RNF213 (ring finger protein 213)
- RTN4 (reticulon 4)
- RPL37A (ribosomal protein L37a)
- CD44 (CD44 molecule (IN blood group))
- SEPTIN9 (septin 9)
- NDRG1 (N-myc downstream regulated 1)
- MYO1E (myosin IE)
- SBF2 (SET binding factor 2)
- COL5A1 (collagen type V alpha 1 chain)
- DNAJC5 (DnaJ heat shock protein family (Hsp40) member C5)
- SLC38A2 (solute carrier family 38 member 2)
- EXT1 (exostosin glycosyltransferase 1)
- NCOR1 (nuclear receptor corepressor 1)
- RPL11 (ribosomal protein L11)
- MACF1 (microtubule actin crosslinking factor 1)
- SERPINE1 (serpin family E member 1)
- SLTM (SAFB like transcription modulator)
- HUWE1 (HECT, UBA and WWE domain containing E3 ubiquitin protein ligase 1)
- LCN2 (lipocalin 2)
- DSPP (dentin sialophosphoprotein)
- KDM2A (lysine demethylase 2A)
- PTK2 (protein tyrosine kinase 2)
- PLOD2 (procollagen-lysine,2-oxoglutarate 5-dioxygenase 2)
- VPS13B (vacuolar protein sorting 13 homolog B)
- RAD51B (RAD51 paralog B)
- DSCAM (DS cell adhesion molecule)
- SPAG9 (sperm associated antigen 9)
- RPS17 (ribosomal protein S17)
- MYOF (myoferlin)
- RPS3 (ribosomal protein S3)
- PGK1 (phosphoglycerate kinase 1)
- PRELID2 (PRELI domain containing 2)
- IGF2 (insulin like growth factor 2)
- AGAP1 (ArfGAP with GTPase domain, ankyrin repeat and PH domain 1)
- MAP4 (microtubule associated protein 4)
- VMP1 (vacuole membrane protein 1)
- P4HB (prolyl 4-hydroxylase subunit beta)
- LAMA4 (laminin subunit alpha 4)
- ERRFI1 (ERBB receptor feedback inhibitor 1)
- RBM25 (RNA binding motif protein 25)
- SMAD3 (SMAD family member 3)
- LAMB3 (laminin subunit beta 3)
- RPL23 (ribosomal protein L23)
- WAC (WW domain containing adaptor with coiled-coil)
- HNRNPC (heterogeneous nuclear ribonucleoprotein C)
- FTH1 (ferritin heavy chain 1)
- ALCAM (activated leukocyte cell adhesion molecule)
- ATP11A (ATPase phospholipid transporting 11A)

Decreased expression (100):
PDE4D, AKAP12, PDE3A, STC1, SLC2A13, BBX, ZC3HAV1, ELOVL5, HSP90AA1, CD55, VIM, KMT2C, CDH13, ERBIN, FNDC3A, TAX1BP1, PDLIM5, TCF12, AOPEP, NUCKS1, ZNF292, FNDC3B, SHANK2, HMGA2, CACNA2D3,
PARD3, RPLP2, RORA, CCNY, SRGAP1, SERPINA1, PLCB1, DCBLD2, THSD4, PRRC2C, RPL35A, HERC4, OXR1, SETD5, INHBA, LRP1B, PRKD3, COL6A3, RPS6, LIMS1, PLEKHA5, HNRNPU, MMAB, MARCHF7, RIGI,
OGA, TMSB10, FTL, APP, RPS8, IGF2BP2, HNRNPD, NUFIP2, TAF15, SRPK2, GRB10, JARID2, PRKG1, YWHAG, PSD3, RPS12, ITGB1, SGIP1, IFIT2, PPP3CA, TPM4, GMDS, COL6A1, CPEB4, ELL2,
NPM1, RPL12, MAP4K4, PICALM, EMP1, DST, HSP90B1, RPS14, SPATS2L, RPL15, TRPS1, NIPBL, UBR5, MBNL1, KMT2E, LRRFIP1, MAML3, TPT1, JMJD1C, RPLP1, NBEAL1, HSPH1, PDE10A, ITGA2, HNRNPA2B1
